# Cell-essential genes in HEK293-A

Organism: Homo sapiens
Source: BioGRID ORCS
Library: Toronto Knockout version 3 (TKOv3) (CRISPRn, knockout, Cas9)
Format: Pool, negative selection
Genes scored: 18053
Analysis: BAGEL
Study: Feng X (2022), PMID 35559673

Authors screened for genes essential in a WT HEK293A background

Hits (1964):
BUB3, CCT6A, HSPA9, SF3B3, RPL14, RPS11, GPN3, PSMB7, LRR1, PES1, EIF3A, HNRNPK, RPL12, FTSJ3, POLR2L, RAN, INTS11, SS18L2, WDR1, CDK1, NUP50, TRAIP, CCT2, RPLP0, NUP93,
PSMC6, PLK1, RANGAP1, DOLK, PRMT5, PRPF8, POLR3H, ELP5, FBL, HEATR1, SF3B1, PSMA4, NOP16, RPSA, POLR2C, SUPT6H, UTP4, RTCB, SF3A3, DBR1, ALDOA, RACK1, PDCD11, SSU72, PCBP1,
RPL11, KPNB1, PSMG3, RCL1, ATP5F1A, CCT3, PRPF38A, EIF3E, DHX9, PSMA3, RARS2, PSMA6, RRM1, CPSF4, SF3B4, TIMM44, NEDD1, HSPA5, ATP6V0C, WDR43, CIAO2B, RPS2, TPT1, NUP85, NUDT21,
NXT1, PCNA, PSMD14, NUDC, NAA38, EIF3D, TBCA, PSMB4, PSMA5, TCP1, SMC3, CDCA8, WDR33, CENATAC, RPL8, XPO1, POLR2F, CDC123, ATP2A2, GUK1, GRPEL1, VARS2, SNRPD1, ACTR2, ACTR10,
LONP1, RPS3, PPP4C, CFAP298, RPS5, DDX46, ATP5F1B, EXOSC7, VARS1, NSMCE3, SYMPK, SMU1, POP5, COPA, PSMB5, DUT, POLR1B, GPN2, NLE1, DDX55, SNRPD2, DHX37, RPLP2, NOP58, ZNF407,
YARS1, MOCS3, HNRNPU, PSMC5, WDR77, HEMK2, SUPT16H, NOB1, ELP6, CENPM, ISG20L2, RPA1, WDR74, URB1, EIF4A1, EIF3F, NVL, SART3, SDE2, MAD2L2, RNGTT, DKC1, EXOSC5, ALG2, DHX15,
ELOB, RNMT, SNRPB, MTG2, RPL7, PSMD2, DDX51, PSMD7, RUVBL1, NDOR1, RPL23, SNRPA1, SPOUT1, EIF2S1, AFG2B, CENPW, MRPL53, HAUS3, POLR3C, CSTF1, GNL3, TLK2, CCT4, TIMM10, SNW1,
IMP3, CCT5, POP7, IPO13, THOC2, ATP5PO, ALG1, TSR1, GARS1, WDR82, CCT7, STRAP, SRSF1, BANF1, NAA25, PSMB2, TPX2, DRD5, MRPL41, MARS2, RPL18A, PSMA2, RPP21, SRP14, TSFM,
QRSL1, PSMD4, GEMIN8, NGDN, LTO1, PSMA7, SAE1, MRPL15, PSMB1, CSNK2B, CPSF1, MRPL28, FARSA, EIF4A3, RPS23, CKAP5, NUP133, GINS2, LSM2, SAP18, AURKAIP1, NHP2, PRPF38B, EFTUD2, CENPC,
NAA50, EIF3G, PRMT1, DAP3, DDX10, TIMELESS, RPL18, RABGGTB, KARS1, DHX33, AARS1, RPL38, ABCE1, BYSL, POLR3A, DHPS, MRPS14, MPHOSPH10, NOL6, UTP20, ETF1, NOC4L, POLR2D, PPP1R8, CENPN,
NIP7, EIF5B, RPL36, OIP5, CDC37, SMC4, HINFP, MCM5, CACTIN, CNOT3, TRMT112, MED18, CDT1, RPL27A, RMP24, CDCA5, DCTN5, GMPPB, SF3A2, MIS18BP1, SKA3, RAD21, CHORDC1, MTOR, POLR2H,
RBM17, ACTR1A, RPS9, UTP6, RFC5, TWNK, RBBP4, RPL3, IBA57, CDC45, RRP9, ARF4, COPS5, UBE2I, DPAGT1, KTI12, TXNL4A, DDX11, SF1, MRPL57, SARS1, RPL31, NXF1, TFB2M, TRAPPC4,
RBM25, NAA20, ANAPC4, ERH, MRPL45, SAMM50, SKA1, RPS16, MYC, DDX49, WEE1, SNRNP200, EIF2B1, CDK11A, SRP19, C1QBP, CTC1, ELL, RPL10A, IMP4, GPN1, TOP2A, ATL2, TUBB, TOMM22,
HIRA, RPL30, CTCF, THOC7, BRF1, ATP5F1D, MTREX, ACTL6A, TARDBP, NUP62, CDC6, RPS14, SNU13, DYNC1I2, CDK7, IARS1, NUP153, PTPMT1, POLE2, MED26, CTDNEP1, TBCB, LSM7, FAU, NOP2,
TONSL, ZNHIT2, RPL28, UTP15, MED14, PSMC3, SUPV3L1, TSEN54, CDK9, RFC3, RPN1, MRPL44, TEDC1, HAUS8, PAFAH1B1, LARS2, INTS9, SYS1, ILF2, PSMD13, DDX24, CSE1L, MRPL34, PARS2, RPS19,
UTP23, DDX39B, PSMD11, PMPCA, RPS19BP1, PDAP1, CEBPZ, WDR12, EIF2S3, CDC5L, METTL1, TUFM, RAD9A, PSMC1, NAE1, TAF7, CCNA2, SLC7A6OS, CHAF1B, INTS2, TRIT1, ANAPC2, GTF2A2, EIF3B, POLR1C,
RUVBL2, METTL16, MRPL21, DNTTIP2, ZNF207, RPP30, SRSF3, SBDS, DDX23, KATNB1, RPS15A, FXN, SMNDC1, GEMIN7, EIF2B5, RMP64, IGF1R, RPP25L, CIAO3, POLR1A, PHB2, RPL35A, NARS1, ATP6V1A, MRPL33,
KPNA2, NUP88, RBM39, MRM2, POLR2B, WDR75, ELP3, FEN1, PSMB3, CPSF2, NRF1, ZZZ3, DDX59, TEFM, CCT8, EIF1AX, MRPS23, PRPF4, RAE1, NUP205, GTPBP4, EIF3I, MRPL13, PSMA1, MED11,
POLR2G, AAMP, NUFIP1, NOP9, MED30, POLD2, HAUS4, POLR2E, PDPK1, METTL3, NUTF2, EXOSC3, VMP1, EFL1, BUD31, CFDP1, THOC3, WDR18, EIF2B3, THAP1, EEF1G, PLK4, TAF13, PWP2, PPIL4,
MRPS11, RPL35, PSMD12, ZNF574, POLRMT, RFC2, TEX10, HSF1, SRBD1, HYPK, CDC27, PTPN23, CDIPT, NDC80, ACTR3, DDX21, HYOU1, DNAJA3, SEM1, RRN3, TBP, SLC35B1, NSF, MARS1, NOP56,
DDOST, NSMCE1, POLR3B, MST1, UBA2, RAC1, MRPS16, EIF4E, GTF2E2, ERCC2, BANP, MASTL, EXOSC4, KNTC1, ZNF830, CUL1, GPS1, VPS28, UBA3, CHTF8, QARS1, RRS1, MRPL35, CDC73, OGT,
CCNK, RAD17, ADSL, LYRM4, CTNNBL1, DMAP1, DDX3X, MRPS21, TRMT61A, POLR3K, MAP2K7, TRIM37, ATP6V1B2, NELFA, KAT8, PSMD3, POLG2, UTP3, NOL11, ARL2, SDAD1, PRPF19, GTPBP8, BUB1B, EXOSC8,
PNPT1, PRPF3, DNM1L, WBP11, LARS1, DAD1, ELP4, KIF23, ECD, MRPS34, CHEK1, MRPL38, NCBP2, NCKAP1, UBA52, TARS2, PGK1, URB2, DARS1, WDHD1, PPP1CB, RIC8A, ALYREF, RRM2, MSTO1,
RPS18, CPSF6, PSMD6, RFT1, CENPI, CFL1, MCM3AP, ARCN1, TUBGCP4, MRPS24, RPLP1, FARS2, UBL5, DHX8, NDE1, WDR5, POLD3, DHDDS, EIF3M, ZBTB11, RRP1, SETD1A, TRMT5, TINF2, UBE2M,
GEMIN5, CDK12, DTL, GLRX5, MRPL12, PPA1, DDX56, ENO1, FARSB, SEC61A1, HSD17B10, PSMD8, RIOK2, TOMM40, NAA10, SACM1L, GET1, NELFB, DDB1, PTCD3, PABPN1, MCMBP, PSMC4, TMEM258, CIAO1,
AFG3L2, PELP1, NUP155, RBX1, ARPC4, ESPL1, LAGE3, HSPA14, RPAP1, ZPR1, U2AF1, RPS8, RAD1, SRP9, TUBG1, CHAF1A, AURKB, RPP38, RPL4, KDM2A, BOP1, HAUS5, PFDN2, COPB2, PCID2,
TUBE1, DSN1, SSRP1, ELP1, EIF2B2, MRPL11, CUL2, MRPS12, NOL9, LAS1L, PPP1R12A, MAK16, TPR, CHCHD4, NELFCD, TIMM13, THG1L, SNUPN, PDRG1, MRPS18B, MAT2A, DNAJC17, TSEN2, COPE, SKA2,
CENPO, TPI1, ORC6, POLE, TRAPPC1, RFC4, AIFM1, GTF3C5, FCGR1A, PRIM1, ZFC3H1, EFNA3, DIS3, ABT1, TEN1, NUF2, DR1, RPL34, SUPT5H, SUGT1, PAK1IP1, RACGAP1, NUP214, SF3B5, HGS,
COX5A, CDC23, CMPK1, RAD51D, RPF1, XRN2, IPO7, YRDC, YJU2, ZSWIM8, GAPDH, ANAPC1, WAPL, AASDHPPT, FDXR, RPL10, STAG2, TSR2, MRPL22, NEDD8, KIF11, RPL27, TRAPPC3, MRPL3, TSLIG1,
TAF12, IPO11, NSUN4, DYNLRB1, OXA1L, TFAM, LCN1, ANKLE2, CUL3, ANAPC11, DGCR8, NUP43, INTS8, TIMM23, EEF2, TOP3A, TDP2, NCAPD2, RPA2, NOL10, KRR1, SBNO1, CDC7, FBRS, CCNH,
GTF2F2, PDCD2, ARF1, NIPBL, LUC7L3, TUT1, NUP188, GFER, LCN8, EEF1A1, CIT, PCF11, MRPS18C, MFAP1, MRPL14, MRPL37, ROMO1, CTPS1, TRRAP, CINP, RPP14, SAP30BP, MCM2, LSM3, RCC1L,
CLASRP, ARMC7, EIF6, FNTB, NUP98, EXOSC2, NUP58, SNRNP27, RPUSD4, NDUFA13, COPB1, RPS13, DCTN3, RHOA, TRMT6, AQR, TACC3, RANBP1, RNASEH1, AFG2A, TAF6, RPS3A, CLNS1A, PSMC2, CWC22,
NDUFB10, TAF1C, KANSL2, TBCE, ZFX, CHERP, XRCC6, MLST8, KIF22, UBA1, GINS3, GLE1, CDC20, HJURP, NCBP1, RTEL1, DSCC1, TAF3, HAUS1, YTHDC1, EXOSC10, RPTOR, DPH5, SNAPC2, XRCC5,
GTF2B, VPS29, RPL13, ZNHIT3, SRSF11, SUPT4H1, NOC3L, NAA30, TUBGCP3, SMG5, SPC25, TICRR, MZT1, PRPF40A, DRAP1, CRCP, HNRNPL, CENPA, DNAAF10, SMS, TDG, ATP6V1D, PUF60, COASY, EEFSEC,
NOC2L, MRPL48, PKM, PDCD7, ISCU, INTS5, RPL5, KIF18A, LIN52, GPI, CDC42, RPF2, KRI1, PREB, RPL19, MRPS35, NSL1, EXOSC6, WDR24, TAF8, RNF168, RNF8, BAK1, DCTN2, HARS2,
EMC1, MEPCE, MIS18A, URM1, NONO, RRP12, ANKRD49, XPO5, RABGGTA, GTF2H1, CARM1, GET3, MED8, MRPL51, SMG7, RBMX2, INTS4, EIF1AD, DDX54, YY1, RCC1, GNB1L, RBBP5, C1D, MNAT1,
LETM1, BCCIP, WDR46, RIOK1, NDUFB7, GTPBP10, TRAPPC11, DDX28, EIF3H, SPEN, SPCS2, MRPS6, RPS25, MCRS1, NDC1, SMC1A, HUWE1, UPF2, TBL3, WDR70, ALG13, PKMYT1, EIF3J, PDCD5, PNN,
LSM5, DNLZ, ERCC6L, NDUFAB1, MRPL4, PFN1, GGPS1, C9orf78, VCP, SRFBP1, PSMB6, HSP90AB1, HUS1, SETD2, KIF2A, SEC63, SARS2, SPC24, HTATSF1, APOLD1, ZCCHC9, DOHH, RAD51, AURKA, CDCA3,
COA6, NOL7, TAF5, USP39, RERE, UTP11, SNRPF, PPP1R11, UBE2S, YARS2, ATP6V1F, MRPL2, NPDC1, UQCRC1, MTHFD1, VPS25, ILF3, HSCB, SNAPC4, SHQ1, TTI2, HDAC3, EARS2, GMPS, NFS1,
GRB2, SLC22A31, DYNC1H1, ORC2, TBCC, GAR1, SRPRB, MRPL24, NDUFB11, ELOF1, RPN2, RRP7A, PRPF31, IPO9, ORC1, PGD, TAF10, RBBP6, TUBD1, TRAPPC8, MIPEP, KPNA6, XAB2, TANGO6, PISD,
MED6, MFN2, NAPA, CDC40, CPSF3, GRWD1, DARS2, SF3B2, ZNF777, EIF5, COX5B, LARP4, IQGAP3, XPOT, LSM6, UQCRH, GTF2A1, POLR2I, SOD2, UQCRFS1, RTF2, NAA15, DPH3, KIN, PSMG4,
PSMD1, ZNF622, ARX, ERCC3, RBM48, ABCC6, CTU2, COX7C, RPL13A, PI4KA, NDUFA11, MRPL47, ELAC2, MOB4, COPS2, DCAF13, CCDC86, BUD23, CENPT, TRAF2, ANAPC5, NPAT, NFATC2IP, ARRDC1, CRAMP1,
ILK, PAQR4, LTV1, MCM3, H2AZ1, XRN1, FDX2, WDR3, MAU2, LSG1, ACKR5, SRCAP, RPP40, BAP1, MED24, WARS1, NOP14, TLN1, ELP2, AATF, CENPK, LRPPRC, MTPAP, BRF2, FCF1,
MED15, NUCLEOLIN, MECR, CHMP5, GEMIN2, DONSON, ATP6V1G1, RBM14, MRPL18, YKT6, PSMG1, CENPP, PRORP, TOMM70, GTF2H3, NUS1, WDR4, USP5, RBMX, TXNL4B, SETDB1, DTYMK, CARD9, DDX6, WARS2,
MRPL10, INTS15, MED7, BMS1, LCN15, EIF1, MRPS2, VPS35, JUN, PNO1, WNK1, MRPL42, MRPL17, PPIE, CLIC3, WDR36, PI4KB, ZWINT, PDE12, ALG14, NFYC, NOPCHAP1, PPP1R2, NPLOC4, BRD8,
NUBP1, UBTF, TOMM20, TSLIG3B, TAF11, TIMM50, B4GALNT1, YEATS4, TAF1A, PMPCB, NCAPH, PRLH, COX10, TBCD, POLA2, FAM3C, PCBP2, RPIA, GPKOW, EXOSC9, SLC39A5, FBXO5, SETD1B, RPE, GNL2,
KANSL1, DIPK1B, CNOT2, NOLC1, COX15, DDN, VPS72, PHC1, TFB1M, YTHDF2, RPS27, HARS1, GOSR2, NCAPG, PHAX, INTS1, COX6B1, HAUS6, ITGAV, PGS1, VMA21, RPS29, TRMT1, MED20, NAT10,
UTP18, INTS6, CMTR1, MAP3K7, MRPS22, FLYWCH1, OXCT2, RPL37A, DPY30, PELO, PPP1R15B, MED17, TTC27, THOC5, SPDL1, WDR25, SRRM1, PFKM, SNRNP70, PTDSS1, TRNAU1AP, TOP1, RPA3, U2AF2, SEC16A,
OPA1, SF3A1, VMA22, VPS13D, TELO2, EP400P1, ATP5PB, MALSU1, DND1, SEH1L, MMS19, PTPA, CDC16, POLR1G, NDUFS2, SART1, TIMM22, MRPL27, MRPL39, SASS6, PFDN6, MCM4, SMARCA5, PFDN5, DDX18,
ASH2L, MYBBP1A, POLR1H, WDR62, USE1, KAT2A, RAB1B, MBD6, PAIP1, COPZ1, GCSH, COPS8, CWC25, CTR9, SNRNP40, INTS3, NCAPG2, PFDN1, PTBP1, RTTN, MCPH1, SLC50A1, PSTK, PLS3, CIAPIN1,
KIF20B, ABCF1, TTI1, NACC2, ATP5F1C, COX17, ARPC2, RPL7A, SLU7, ENTPD2, CDK2, ISCA2, CTDP1, LIN28B, MCM6, STT3A, MRPS10, THAP12, TRIAP1, COPS6, RANBP2, SMC6, CCNC, DDX20, KLF16,
CBLL1, LMNB1, VIRMA, SFPQ, COA7, UROD, NACA, SMC2, NECTIN4, LSM10, PSMG2, TRNT1, PAICS, SRSF7, MIOS, TOE1, NUP54, TNPO1, ATP5PD, DPH7, AHCY, DNAJA4, BCAS2, MRPS26, MAD2L1,
PAXBP1, CRNKL1, MRPS31, NDUFB4, UXT, TTC4, ZBTB17, RNASEK, DEXI, SUDS3, SNRPE, PRP4K, NFE2, SMG6, PRELID1, GNL3L, RNF4, THOC1, SNRNP35, EIF2B4, AKIRIN2, DDX52, TAGLN2, GTF3C3, PPWD1,
RNF113A, NKAPD1, LCN10, SMARCD1, REV3L, TIMM29, TUBGCP5, GLTP, IMMT, RNPS1, PRUNE1, SGF29, AFF4, SLC25A26, EXOSC1, ARNT, SSR2, GBF1, SLBP, NR2C2AP, TMEM53, RRP15, NDUFB8, MED21, NDUFS5,
TMEM242, YWHAE, HS6ST1, MRPS7, HMGCS1, UTP25, SDHA, VAC14, MORN3, INO80B, UBR4, SKP1, RBM22, DCTN6, MRPL9, SFSWAP, TUBB4B, CASC3, OXLD1, UQCRC2, MMS22L, PDCL, CSTF3, POT1, RNPC3,
ERAL1, MTG1, HEXIM1, EAF1, FIP1L1, EWSR1, EIF5AL1, WBP1, PPIL2, DYNC1LI1, COX14, SIGLEC6, SKIC8, PRELID3B, TEDC2, CARS2, ALG11, ZCRB1, C19orf25, INHBE, SNRPD3, PNKP, EIF2S2, MSX2, RPL15,
SGO1, HJV, NAPG, GEMIN4, UBE2C, RXFP4, POFUT4, ABHD17A, GFM2, C19orf53, PWP1, RPL32, NDUFAF8, GATB, SMC5, ASNS, PPP2CA, RPAP3, EMC7, MLF2, KCNC4, ZC3H11A, TADA2A, OTUD5, FBXW5,
ARF3, ATXN7L3, UTP14A, BAZ1B, TMEM151A, AHCTF1, EPRS1, CFAP20, PMF1, TAF9B, SEC13, PPP6C, TERF2, CCNB1, THOC6, PARD3, PDE4DIP, INCENP, PLRG1, MAP3K11, PIK3C3, DNAJC22, RICTOR, SOAT2, PLEKHD1,
TXN2, SRRT, PCYT1B, NGRN, IFT140, ACAD9, RHOT2, REXO1, MRPL43, LYPLA2, MAN1B1, IGBP1, NDUFB9, TROAP, NAA35, PIP5K1A, UAP1L1, YAE1, SEPSECS, TAF2, TAMALIN, TNS2, MED10, CELA1, KIF20A,
EIF5A, PLEKHM1, ZW10, INPP5E, ZC3H8, ITGB1, AP2S1, SCFD1, ACTR6, SOD1, MTRFR, ARPC3, COL5A1, ENTR1, ESPN, MIS12, RPAP2, NMD3, RSRC2, FOXM1, PMEL, CARS1, ANAPC13, NDUFB2, STAT5A,
TUBGCP2, HAPLN2, RHEB, PPAT, PIM1, BRCA1, ACO2, FXYD6, EIF4G1, EXOC4, RAD51B, SRPRA, PNPLA7, EIF4B, DIDO1, LIMS1, ISCA1, KANSL3, SINHCAF, NSMCE2, SSBP4, IKZF2, GTF2H4, PNRC2, DBF4,
PYM1, DUSP12, RXRA, SUGP1, RPS21, PTP4A2, SHOC2, MED4, NARS2, COPS4, CENPH, RAD51C, COMMD3, ZNF76, ANLN, PPRC1, ZC3H10, CTBP2, NMT1, MRRF, TTC1, NOL8, FBP1, MRPS18A, GIPC3,
GSPT1, SRP68, MCM10, CAPZB, SYF2, PLEKHG2, RIF1, NUDT17, GALNT6, RPL41, RARS1, POP1, ZNF101, SP1, ORC5, UBE2Q1, DCAF7, TRIO, ERCC1, CNPY2, LCNL1, NDUFS1, FAM89B, MEAF6, HPD,
TFDP1, OGDH, TMEM167A, HSPA8, OTUD4, CALML6, NUDT4, CYC1, DNAJC9, GTF3C1, SCAF1, HPN, TMA16, INO80, MED13L, VHL, PDK3, MMGT1, ARHGEF17, VBP1, AQP5, SPATA31J1, GRSF1, CLCC1, RPS4X,
RBBP8, SMG1, USP7, SARDH, NXPH4, POLG, TMEM259, BCS1L, CCDC17, VOPP1, HIGD2A, COX11, LARP1, GFM1, MRPS30, PIAS4, FAM32A, ECT2, ARHGAP42, DAZAP1, RPUSD3, NAA40, PALB2, MRPL50, FBXL12,
CHCHD1, PA2G4, MED12, RHBG, POLR1D, CSF3, TMED2, UQCRB, SLC25A3, RNF40, BRIX1, CCDC12, AIRIM, PPM1J, PHF2, DLGAP5, PKN2, NCF1, ATP6V0A2, USP15, ARHGEF25, POLR3E, ZNHIT6, ZBTB45, GPATCH1,
DPP7, NELFE, AFDN, RHOQ, TAF4, MBTD1, PPP2R1A, DPF2, MDN1, PIERCE1, UBR5, SSR4, KRTCAP2, ZDHHC18, ATP6V1E1, IRS2, NDUFV2, C10orf71, HORMAD1, TTF2, SRP54, TRUB2, ENSA, RSPH6A, CHST8,
CACNB3, DDX27, XTBD1, CFAP410, DDX41, GINS1, ZC3H18, TEKT4, ZNF205, SUPT20H, TPSG1, ARGLU1, CHD1, PRR25, RBM10, HNRNPH1, CSNK1G2, UNC45A, ATR, SEC61B, SHLD2, USP34, ENY2, HOXC5, ABCB7,
LAMTOR5, RPS27A, ATP6V0B, LSM12, KIAA1143, A1CF, SEMA3G, MRPL20, PPP1R35, HPS6, DDX47, RWDD4, MED25, TOR1AIP1, CDC26, LRRC73, RADX, ATG101, RPL9, ACTR8, P2RX1, DDX53, TSEN15, BORA, TAB1,
BTAF1, VDAC2, CBLL2, DNAJA1, SLC34A3, TARS1, CTU1, CALR3, NOTCH2NLA, FAIM2, USPL1, AVIL, COX20, PIH1D1, PAF1, COPS3, MSRB1, FAM220A, ADAT2, DNASE2, QRICH1, IPO5, BRD9, C16orf89, YAP1,
DDX5, NOL12, SUMO2, ADCY6, PRC1, PGGT1B, RPL39, PITRM1, MTIF2, ARIH1, STAC3, DPH1, IMPDH2, KBTBD2, PRR12, SPRTN, ADAM15, NAB2, FKBPL, PAXIP1, NIT1, MVD, BRCA2, TMEM204, GTF2H5,
MAPT, CXXC1, BLM, SCYL1, ERP29, GON4L, IDH3A, RAP1B, NOTUM, P2RX2, MED23, RNF208, MRPL54, A2M, POLR2A, COX6A1P2, NUP37, ANXA7, VHLL, G6PD, NUP42, CNKSR2, RBM42, GNA13, CCDC77,
C8G, BHLHA15, WDR73, CACNA1B, FGFBP3, MRGBP, E4F1, KRT82, NT5C1A, RTN4IP1, DRGX, CENPX, ZNF595, WDR55, CSNK1A1, PCM1, COMMD2, CPOX, MRPL55, LCN6, PSMD9, HMGCR, RABL6, BRI3, DBF4B,
EGFL7, NABP2, COX19, STUB1, ZNF593, GPR137, SMPD3, TUBA1C, BEST4, ATP6AP2, KIF2C, HCFC1R1, NEK1, MTX1, CHMP1A, UBQLN4, CWF19L2, COQ5, ATP6V1C1, PABPC4, PZP, POLR3D, GFI1B, RAB11FIP3, ATF7,
UQCC2, MCM7, NRDE2, TXN, CORO1C, DDI2, YEATS2, PRRC2A, PRKAG1, INTS13, LORICRIN, MCTP1, KIF14, PPP2R2A, OTOP1, UBE2L3, GADD45B, DNAJC19, KRTAP5-11, FSCN2, SP2, TKT, ETFBKMT, ZNHIT1, GART,
MON1A, VPS52, NSMCE4A, DLL3, XRCC3, TTK, LRCH2, CCDC22, DCST2, CDK2AP1, RMI1, GABPA, RANBP9, CLP1, CLTC, DIABLO, ATP5MK, TEAD1, NTHL1, DCTN1, TAMM41, MRPL49, NAF1, PPIH, SARNP,
ORC3, YBEY, MYMK, DNA2, LSM11, MBD3, LIAS, PABPC1, MTBP, PARL, YIPF2, TRIM43, XRCC1, CHMP2A, USP10, KCNK16, ESCO2, JMJD6, USF2, FMC1-LUC7L2, ATP6V0A1, OSBP, SAPCD2, MPRIP, LSM4,
PARN, EBNA1BP2, FAM149B1, CAP1, PLPPR3, SDHC, DLST, RBMS2, ANTXRL, S100A14, RTN3, ZWILCH, MPP3, SCNM1, TNFRSF1A, LPAR2, MARCHF9, HEBP1, MED31, IGFALS, CNIH2, C1orf56, SPCS3, FBXL16, GTF3C4,
PHF5A, WFIKKN1, MIMS1, TRA2B, DUSP13B, NPY4R, DHX16, IFRD2, HSP90B1, PFAS, KCNA6, ROM1, ZNF236, HCN3

Cells: HEK293-A (Embryonic Kidney Cell Line)
Setup: Timecourse, 21 Days
Phenotype: cell proliferation
